Organism: Homo sapiens
Source: Harmonizome dataset Tahoe Therapeutics Tahoe 100M Perturbation Atlas
Set type: drug perturbation
Association: gene-drug perturbation associations by differential expression of gene following drug perturbation
Measurement: gene expression by RNA-seq

Increased expression (100):
- PDE4D (phosphodiesterase 4D)
- SAMD4A (sterile alpha motif domain containing 4A)
- ITGA2 (integrin subunit alpha 2)
- GBE1 (1,4-alpha-glucan branching enzyme 1)
- F3 (coagulation factor III, tissue factor)
- ERRFI1 (ERBB receptor feedback inhibitor 1)
- EXT1 (exostosin glycosyltransferase 1)
- MYO1E (myosin IE)
- HMGA2 (high mobility group AT-hook 2)
- ATXN1 (ataxin 1)
- GAPDH (glyceraldehyde-3-phosphate dehydrogenase)
- TRIO (trio Rho guanine nucleotide exchange factor)
- PKM (pyruvate kinase M1/2)
- NFAT5 (nuclear factor of activated T cells 5)
- FMNL2 (formin like 2)
- CXCL8 (C-X-C motif chemokine ligand 8)
- LDHA (lactate dehydrogenase A)
- IGF2BP2 (insulin like growth factor 2 mRNA binding protein 2)
- RUNX1 (RUNX family transcription factor 1)
- NKD1 (NKD inhibitor of Wnt signaling pathway 1)
- VIM (vimentin)
- RAB7A (RAB7A, member RAS oncogene family)
- NDRG1 (N-myc downstream regulated 1)
- EIF1 (eukaryotic translation initiation factor 1)
- STC1 (stanniocalcin 1)
- EGFR (epidermal growth factor receptor)
- FTL (ferritin light chain)
- LAMA4 (laminin subunit alpha 4)
- NAV2 (neuron navigator 2)
- HSPA5 (heat shock protein family A (Hsp70) member 5)
- NFKBIA (NFKB inhibitor alpha)
- RPLP1 (ribosomal protein lateral stalk subunit P1)
- RPS12 (ribosomal protein S12)
- GPHN (gephyrin)
- ATP2B1 (ATPase plasma membrane Ca2+ transporting 1)
- SYT1 (synaptotagmin 1)
- VCL (vinculin)
- CD44 (CD44 molecule (IN blood group))
- ELL2 (elongation factor for RNA polymerase II 2)
- INHBA (inhibin subunit beta A)
- CLIP1 (CAP-Gly domain containing linker protein 1)
- MAGI2 (membrane associated guanylate kinase, WW and PDZ domain containing 2)
- HSP90AB1 (heat shock protein 90 alpha family class B member 1)
- ARIH1 (ariadne RBR E3 ubiquitin protein ligase 1)
- SPTBN1 (spectrin beta, non-erythrocytic 1)
- DCBLD2 (discoidin, CUB and LCCL domain containing 2)
- KIF5B (kinesin family member 5B)
- SLC2A3 (solute carrier family 2 member 3)
- ETS2 (ETS proto-oncogene 2, transcription factor)
- PTGS2 (prostaglandin-endoperoxide synthase 2)
- OSBPL8 (oxysterol binding protein like 8)
- PSD3 (pleckstrin and Sec7 domain containing 3)
- ABTB2 (ankyrin repeat and BTB domain containing 2)
- SEC31A (SEC31 homolog A, COPII component)
- RPS8 (ribosomal protein S8)
- MACF1 (microtubule actin crosslinking factor 1)
- ERC2 (ELKS/RAB6-interacting/CAST family member 2)
- ASCC3 (activating signal cointegrator 1 complex subunit 3)
- NRG1 (neuregulin 1)
- LRP12 (LDL receptor related protein 12)
- TPT1 (tumor protein, translationally-controlled 1)
- CDH11 (cadherin 11)
- KCNK1 (potassium two pore domain channel subfamily K member 1)
- JUN (Jun proto-oncogene, AP-1 transcription factor subunit)
- PHF21A (PHD finger protein 21A)
- RAB1A (RAB1A, member RAS oncogene family)
- NEDD4L (NEDD4 like E3 ubiquitin protein ligase)
- SMYD3 (SET and MYND domain containing 3)
- RPS27A (ribosomal protein S27a)
- SH3KBP1 (SH3 domain containing kinase binding protein 1)
- SMAD4 (SMAD family member 4)
- RND3 (Rho family GTPase 3)
- PLOD2 (procollagen-lysine,2-oxoglutarate 5-dioxygenase 2)
- GPC6 (glypican 6)
- RPL26 (ribosomal protein L26)
- OXR1 (oxidation resistance 1)
- CAMK2D (calcium/calmodulin dependent protein kinase II delta)
- NR3C1 (nuclear receptor subfamily 3 group C member 1)
- KLF7 (KLF transcription factor 7)
- PLCB1 (phospholipase C beta 1)
- OSMR (oncostatin M receptor)
- CD36 (CD36 molecule (CD36 blood group))
- YTHDC1 (YTH N6-methyladenosine RNA binding protein C1)
- RPLP0 (ribosomal protein lateral stalk subunit P0)
- HDAC9 (histone deacetylase 9)
- GOLGA4 (golgin A4)
- SLC38A1 (solute carrier family 38 member 1)
- RBM15 (RNA binding motif protein 15)
- ADM (adrenomedullin)
- MBNL1 (muscleblind like splicing regulator 1)
- TMF1 (TATA element modulatory factor 1)
- TXNIP (thioredoxin interacting protein)
- CTNND1 (catenin delta 1)
- NAMPT (nicotinamide phosphoribosyltransferase)
- TJP1 (tight junction protein 1)
- PLEKHA5 (pleckstrin homology domain containing A5)
- PICALM (phosphatidylinositol binding clathrin assembly protein)
- SRP54 (signal recognition particle 54)
- PRELID2 (PRELI domain containing 2)
- ATP1B1 (ATPase Na+/K+ transporting subunit beta 1)

Decreased expression (100):
- LMO7 (LIM domain 7)
- GRB10 (growth factor receptor bound protein 10)
- ATOSA (atos homolog A)
- GPCPD1 (glycerophosphocholine phosphodiesterase 1)
- MUC16 (mucin 16, cell surface associated)
- RAB11FIP1 (RAB11 family interacting protein 1)
- MGAT5 (alpha-1,6-mannosylglycoprotein 6-beta-N-acetylglucosaminyltransferase)
- SLC7A2 (solute carrier family 7 member 2)
- MMAB (metabolism of cobalamin associated B)
- SEMA3C (semaphorin 3C)
- CEACAM5 (CEA cell adhesion molecule 5)
- KIF13B (kinesin family member 13B)
- NCOR2 (nuclear receptor corepressor 2)
- DENND1A (DENN domain containing 1A)
- SMURF1 (SMAD specific E3 ubiquitin protein ligase 1)
- ANKRD36C (ankyrin repeat domain 36C)
- AKAP13 (A-kinase anchoring protein 13)
- CEACAM6 (CEA cell adhesion molecule 6)
- PITPNC1 (phosphatidylinositol transfer protein cytoplasmic 1)
- ERO1A (endoplasmic reticulum oxidoreductase 1 alpha)
- NPEPPS (aminopeptidase puromycin sensitive)
- ZNF638 (zinc finger protein 638)
- CYP3A5 (cytochrome P450 family 3 subfamily A member 5)
- HSP90AA1 (heat shock protein 90 alpha family class A member 1)
- SCEL (sciellin)
- TXNRD1 (thioredoxin reductase 1)
- AHNAK (AHNAK nucleoprotein)
- DUSP5 (dual specificity phosphatase 5)
- KAT6B (lysine acetyltransferase 6B)
- ESYT2 (extended synaptotagmin 2)
- BRIP1 (BRCA1 interacting DNA helicase 1)
- CMIP (c-Maf inducing protein)
- TMPRSS4 (transmembrane serine protease 4)
- WASF2 (WASP family member 2)
- PTPN12 (protein tyrosine phosphatase non-receptor type 12)
- TJP2 (tight junction protein 2)
- ANTXR2 (ANTXR cell adhesion molecule 2)
- NALF1 (NALCN channel auxiliary factor 1)
- LGALS3 (galectin 3)
- PTPRM (protein tyrosine phosphatase receptor type M)
- SPNS2 (SPNS lysolipid transporter 2, sphingosine-1-phosphate)
- ABHD17C (abhydrolase domain containing 17C, depalmitoylase)
- TGFA (transforming growth factor alpha)
- SLMAP (sarcolemma associated protein)
- ATXN2 (ataxin 2)
- MTUS1 (microtubule associated scaffold protein 1)
- GULP1 (GULP PTB domain containing engulfment adaptor 1)
- GCC2 (GRIP and coiled-coil domain containing 2)
- RIOK3 (RIO kinase 3)
- SNX9 (sorting nexin 9)
- AGAP1 (ArfGAP with GTPase domain, ankyrin repeat and PH domain 1)
- PMM2 (phosphomannomutase 2)
- NEBL (nebulette)
- B4GALT5 (beta-1,4-galactosyltransferase 5)
- INPP4B (inositol polyphosphate-4-phosphatase type II B)
- ARHGAP32 (Rho GTPase activating protein 32)
- RBM47 (RNA binding motif protein 47)
- ATP2C2 (ATPase secretory pathway Ca2+ transporting 2)
- SAMD12 (sterile alpha motif domain containing 12)
- CYTH1 (cytohesin 1)
- FAM107B (family with sequence similarity 107 member B)
- OSBPL10 (oxysterol binding protein like 10)
- DLG1 (discs large MAGUK scaffold protein 1)
- CLDN7 (claudin 7)
- ITCH (itchy E3 ubiquitin protein ligase)
- MYOF (myoferlin)
- SMAD3 (SMAD family member 3)
- LAMC2 (laminin subunit gamma 2)
- ZMYND8 (zinc finger MYND-type containing 8)
- CYP51A1 (cytochrome P450 family 51 subfamily A member 1)
- TRIP12 (thyroid hormone receptor interactor 12)
- ROCK1 (Rho associated coiled-coil containing protein kinase 1)
- ZFC3H1 (zinc finger C3H1-type containing)
- IGFBP3 (insulin like growth factor binding protein 3)
- CD2AP (CD2 associated protein)
- TMEM41B (transmembrane protein 41B)
- MYO6 (myosin VI)
- NCOA3 (nuclear receptor coactivator 3)
- ITGB4 (integrin subunit beta 4)
- TC2N (tandem C2 domains, nuclear)
- SMAD2 (SMAD family member 2)
- MCU (mitochondrial calcium uniporter)
- CATSPERB (catsper channel auxiliary subunit beta)
- CSTB (cystatin B)
- CAPN2 (calpain 2)
- POTEF (POTE ankyrin domain family member F)
- SETD5 (SET domain containing 5)
- NCOR1 (nuclear receptor corepressor 1)
- ARID5B (AT-rich interaction domain 5B)
- HMGCS1 (3-hydroxy-3-methylglutaryl-CoA synthase 1)
- CDYL (chromodomain Y like)
- FOXO3 (forkhead box O3)
- SQSTM1 (sequestosome 1)
- ABCG1 (ATP binding cassette subfamily G member 1)
- TENT5A (terminal nucleotidyltransferase 5A)
- HNRNPH1 (heterogeneous nuclear ribonucleoprotein H1)
- PHF14 (PHD finger protein 14)
- MACC1 (MET transcriptional regulator MACC1)
- BASP1 (brain abundant membrane attached signal protein 1)
- MEF2A (myocyte enhancer factor 2A)

Gene list: Terfenadine_NCI-H2122
Terfenadine perturbation in NCI-H2122 cell line (Tahoe Therapeutics)
